Organism: Homo sapiens
Source: Enrichr library RNAseq Automatic GEO Signatures Human
Set type: genes differentially expressed between conditions of a GEO RNA-seq study

Up-regulated or higher (250):
AAMP, ABCA3, ABCB8, ABCC10, ABHD17A, AC009133.22, ADAT3, ADCY7, ADISSP, ADRA2C, AGPAT1, AL589743.1, ALDH16A1, ALDH4A1, ANGPTL2, AP2A1, APBA3, APEH, ARHGAP4, ARMC6, ASL, ASTN2, ATG9A, ATP13A2, AURKAIP1,
B3GALT6, B4GALT2, BRAT1, BTBD2, C11orf68, C1orf122, C1QTNF6, CAPN15, CCDC85B, CD320, CD81, CDIPT, CHPF, CHPF2, CISD3, CNP, COL18A1, COL4A1, COL4A2, COL6A1, COL6A2, COL9A2, COPE, CORO1B, COTL1,
CPTP, CRABP1, CRISPLD2, CRTAP, CTB-63M22.1, CTSB, CTSD, CYB5R3, DBX1, DCAF11, DDRGK1, DDX49, DDX54, DGCR2, DGCR6L, DRD2, DVL2, DYRK1B, EFNB1, EMC10, ENG, FABP6, FAM174C, FAM234A, FARSA,
FBXW9, FKBP8, FKBP9, FKRP, FLYWCH1, FOXRED2, GADD45GIP1, GALNT14, GCDH, GNB2, GPBAR1, GPC1, GPR108, GPX1, GPX3, GRAMD1B, GRK2, GRN, GRWD1, HLA-A, HMBS, HPCAL1, HS1BP3, HSF1, HSPB1,
HTATIP2, HYAL2, IDH2, IGSF8, IL11RA, INPP5J, INPP5K, INPPL1, ITGB5, ITPA, ITPK1, JMJD4, JMJD8, KCNAB1, KEAP1, KIAA2013, KLC2, KRT19, LAMA4, LCP1, LGALS3BP, LIMD2, LMAN2, LONP1, LRFN4,
LRP3, LRPAP1, LRRC61, LY6E, LYPLA2, MAF1, MAN1B1, MAP1S, MAP2K2, MAP2K7, MAP3K11, MARCHF4, MBOAT4, MBTPS1, MCRS1, MECOM, MED15, MEGF8, MFSD12, MGAT1, MGRN1, MICOS13, MPV17L2, MRPL12, MRPS18A,
MTFP1, MZT2A, MZT2B, NACC1, NDUFB7, NDUFS7, NECTIN1, NFE2L1, NKIRAS2, NOC4L, NTRK1, OAS3, OGDHL, ORAI1, OS9, P3H3, P3H4, PBXIP1, PCED1A, PCIF1, PCNX3, PEMT, PEPD, PFKL, PIGS,
PIN1, PLA2G15, PLBD2, PLD3, PLOD1, PLPP7, POLG, POLRMT, POMGNT1, PRMT2IP, PSAP, PSKH1, PSMB6, PTGES2, PTK7, PTPA, PUF60, RAB1B, RBM23, RBM42, RITA1, RNASEH2C, RNF31, RPS6KB2, RPUSD1,
SCAND1, SCAP, SERPINH1, SHISA5, SIDT2, SLC18A3, SLC2A6, SLC35A2, SLC35A4, SLC38A10, SLC39A11, SLC39A3, SLC43A2, SOX18, SPATA20, SPHK2, SPNS1, SSBP4, STARD3, STMN3, SUN2, TEX264, TGFB1I1, TIMM13, TMED1,
TMED9, TMEM132A, TMEM141, TMEM259, TNFRSF1A, TNFRSF1B, TP53I13, TPGS1, TRIM16, TRIM47, TRMT61A, TSKU, TSPO, TTLL12, TTYH3, TUFM, TXN2, TYRO3, UNC5B, WDR13, WDR81, YDJC, ZBTB4, ZFYVE26, ZNF358

Down-regulated or lower (250):
ABCC9, ABCG1, ABRACL, ABTB3, AC007192.4, AC009022.1, ADAM19, AKT3, ANKRD40, ANO4, ARHGAP29, ARL4A, ASNS, ATAD5, ATP2B3, ATP9A, ATRNL1, BRAF, C12orf75, C14orf39, C1GALT1, C4orf33, CARMIL1, CCDC50, CCNYL1,
CCT6A3P, CD24, CDCA7, CDK17, CENPK, CENPU, CEP57L1, CEP70, CH17-164J11.1, CHRM2, CIP2A, CLGN, CLK1, CNGB1, COLGALT2, COMMD2, COPS9, CRY1, CYFIP2, CYP51A1, DACH1, DBF4, DCLK1, DEK, DEPDC1,
DGKB, DGKI, DNA2, DPYSL4, E2F3, E2F5, EEIG2, EFNB2, EIF5, ELK4, FAM111B, FAM133B, FAM169A, FAM204A, FAT3, FBXO5, FBXO9, FMN2, FN1, FOXF1, FRMD4B, FRMD5, FSTL1, GAS2L3, GFPT1,
GLCCI1, GOLGA6L9, GOLPH3L, GPBP1, GPM6B, GRIA2, GRIK3, GRPEL2, HAUS1, HAUS3, HLTF, HMGCR, HOOK3, HPF1, HPS3, HRK, HSD17B7, IDI1, IFRD1, IFT80, IGFBP7, IGLON5, ING3, INSIG1, JADE3,
JAZF1, KAT2B, KBTBD11, KCMF1, KCTD12, KIF1A, KIF20B, KIF5C, KLHL23, KLHL5, KPNA4, KRT10, LCORL, LIG4, LMO3, LRCH2, MALT1, MAP9, MARCHF1, MASTL, MAT2A, METTL4, MIS12, MNS1, MRPL13,
MSANTD3-TMEFF1, MSMO1, MYNN, MYSM1, N4BP2L2, NAA16, NANOS1, NFYB, NHLRC2, NKX3-1, NOVA2, NR3C1, NUF2, ORC4, PALS2, PARPBP, PBK, PCGF5, PCGF6, PCLAF, PCSK6, PDLIM5, PI15, PLD5, POLR2K,
POU2F2, PPARGC1A, PPM1E, PRLHR, PRSS12, PTBP2, PUS7L, PXYLP1, RAB8B, RAD18, RBBP4, RBL1, RBM26, RFXAP, RGS2, RND3, RNF152, RP11-1023L17.1, RP11-313J2.1, RP11-382A20.3, RPP30, RTKN2, SATB1, SCAI, SEMA3D,
SENP7, SEPTIN10, SERINC5, SET, SH3D19, SIPA1L2, SKIL, SLC16A14, SLC25A40, SLC39A8, SLC8A1, SLITRK1, SLITRK6, SMC4, SMC5, SNAI2, SNRPG, SPART, SS18L2, STAU2, STK38L, STX1B, SUV39H2, SYT16, TAB2,
TBC1D15, TBPL1, TEX9, THAP6, TIAL1, TIMP3, TLCD4, TMEM117, TMEM169, TMEM170B, TMEM237, TMSB15A, TP73, TRMT61B, TSHZ3, TSPAN13, TTC39C, U2SURP, URI1, USP32P2, USP33, USP6, UTP11, VCAN, XPO1,
YAE1, ZBED5, ZBTB24, ZFAND5, ZFP28, ZIK1, ZNF117, ZNF224, ZNF256, ZNF260, ZNF300, ZNF320, ZNF354C, ZNF418, ZNF518B, ZNF530, ZNF542P, ZNF551, ZNF614, ZNF639, ZNF667, ZNF677, ZNF800, ZNF92, ZSWIM6

Gene list: Shapes Mycn Dependent Amplification GSE80153 2
Study: GSE80153
